cetuximab DB00002 human GSE61495 sample 3134
Homo sapiens, Enrichr library Drug Perturbations from GEO

Study: GSE61495
Set type: genes differentially expressed after treatment with a drug or compound
Resource: http://www.ncbi.nlm.nih.gov/geo/

Up-regulated or higher (306):
PTPRJ DEFB126 SCN4B HSD52 ARMS2 RPS6KA6 AK1 TMEM132D CXCL17 TTC22 POLA2 TRAPPC3 ELL VIT ZNF8 LINC00563 MYDGF ACTA2 SLC17A4 RECK GLRX5 MIR1915 DES SNORA68 IER2
SNX27 OR2AG1 SIRAL2 DUSP1 TIE1 THRB APOL5 HMGB3P1 MIR149 CPN1 SNN ICAM1 CSF1 ZNF701 VTI1A MRPS34 ZNF576 HULC ZNF428 UGT1A9 LAMC3 PEX5L CCL11 IL36A RPPH1
LOC102723883 CCDC158 AHSP PRSS48 MIR645 TP53I13 FERD3L MIR544A SNORD119 GPR150 CRISPLD2 TNF DRC10 ALPL ERH PTPRU DGAT2 FNDC5 CD5L MRPS26 SLC25A22 ERCC2 AAMDC BCL6 LOC399815
CHST2 HDAC1 ADRB2 INPP1 HEXA-AS1 MIR940 OR10T2 LOC100134091 GADD45G FES LOC390956 F11R RASD1 HIGD1B PSMG3 FDPS TRMT61B LOC100288238 TMEM86A ASF1B CFAP57 SLC33A2 TMEM42 NOTCH4 DPPA5
KCNT1 RLBP1 NRN1 CSF1R CYSLTR2 DNAH17 FMO5 LONRF3 TIMM8B CATSPERT MIR373 OR10K2 UQCC5 BIN2 EREG LOC646471 DNALI1 HLA-DRB3 RBP7 TBX15 MIR338 TONSL ZNF784 CYBB DAPK2
ZCCHC12 TRAPPC4 TNN CXCL1 MIR190B SAMD11 PDCD11 TMEM35B CABP4 FAAH2 MMP3 RFPL2 SCARNA27 PCDHA4 TMEM141 ATF5 RABEP2 ZNF81 PIWIL1 TRANK1 OR2G6 MIR34B MIR212 LINC01134 SMCR8
PES1 RPE65 FATE1 POF1B ANP32AP1 SLC12A7 NOTCH1 ZNF385D PNKP TIGD3 TTC7B CD99 FOXS1 TMEM216 GPR156 FOXA3 TRIM67 ESYT3 TECRL GNG11 ZHX3 TRPC3 PFDN2 ARSL SRD5A2
MIR503 CDC27 SLC16A7 SLC25A10 H2BC4 CATSPERZ MIXL1 MIR101-2 SEC24A SPATA31F1 EGFEM1P HLA-DMB HSD17B1 FCSK LOC100128573 SPICE1 SLC2A6 DIPK1B ACTMAP MTTP HAUS1 DEFB123 SDC4P LCA5L PLA2G12B
PNP SLC5A7 MIR668 ANKUB1 SUMF1 DKFZP434A062 MYL6B UNQ6494 SLC27A4 HOXB2 NUTM2A CYP2C9 ATP5MC1 SASH3 MIR1185-1 PRIM2 NADK LOC653653 RNPEP KRTAP6-2 PMVK SUDS3 ZIC3 GABRB1 MAP1A
PGA4 SH3GL1 MAT1A OVCH1 ZNF572 SNORA50C SNORA70C LILRA1 FAM86FP TMEM174 MIR517B ASB18 SST MFSD2B ARRDC5 CUEDC1 CYP2R1 ATXN7 PNPLA5 MIR623 MIR196A2 JDP2 GMFG OR5AS1 PRG3
NDUFA7 MATN3 MIRLET7E PCSK9 CISD3 MZT2A SPDYE2B MIR23A ADAMTS3 OLIG2 KIFC1 NME1-NME2 SLC6A1 H4C4 INSYN1 BAHD1 FOXD4L5 GPKOW UCP1 DDX60 PSMB3 RAD51AP2 GXYLT2 IQCF1 TGOLN2
UBA7 CIB4 SYNPR CDSN MPND TMEM65 CELF5 EBPL ITPA CBARP OR2D3 GABRA2 OSR1 KLK14 FAM218A LEFTY2 SNORA53 PCBD1 NOPCHAP1 UGT1A7 EZR-AS1 IL18R1 PALD1 NLRC5 FAM43B
VGLL1 LAMTOR4 BMP7 MIR192 ASB2 RIPPLY1

Down-regulated or lower (294):
UBALD1, KTN1, ZNF513, EEA1, KPNA3, CTNNAL1, RTL6, EPHB3, RNU105C, IPPK, FUCA1, SINHCAF, TIGD2, SECTM1, RNF25, DUSP7, YAP1, PAX9, PCDHGB1, RAPGEF6, SETX, CACUL1, ZNF121, MRTFB, LOC100132352,
SMG1P1, ZNF791, NOL3, DUSP6, C1orf216, TSPYL6, QSER1, PIAS3, RDX, TMX3, JUP, RPL7A, TUBGCP4, SACK1B, ARL14EPL, TARDBP, APOLD1, SEMA3D, SEPTIN7, ITGAM, H1-0, SNAP29, NCKAP1, GPR176, DBR1,
SEC24D, ANXA2P2, JMJD7, SH2D2A, ZNF274, ITPK1-AS1, ARHGEF12, DEPP1, TMEM117, RGL1, SLC25A38, IGF2BP2, INTS8, CRACR2A, ZNF77, IL17RB, CCDC3, CLEC4D, NEURL4, TRIM32, ADGRG6, SNORD88B, MCCD1, SMARCAD1, MTBP,
RSBN1, CCDC60, KRTAP11-1, CDCA2, MIR939, OR56A3, LRFN4, ARSK, B3GNT6, ZFC3H1, ASGR1, SNORA73B, ZFX, ZNF705G, LMLN, HPF1, SPOCK2, SHISA8, HNRNPF, MYEOV, TMED7, ZNF140, FADS6, RPS6KC1, UGT3A1,
PECAM1, DKK1, PSCA, ABHD10, ZNF263, FIGNL1, MAN1A1, CTIF, IFFO1, ABTB2, CDK12, RBP2, PGPEP1L, LCE2C, NPAT, NF1, TAS2R31, RPL35, TMEM8B, LOC101928453, RGPD8, KMT2B, HHATL, LOC100190986, UCP2,
CSGALNACT2, PPP1R10, TUT7, BICRAL, MSGN1, PADI2, DDAH1, TLK1, EFNB1, BCL2A1, CENPQ, CALML5, EEF1A2, PCGF2, OR5AN1, NPIPB5, TMOD1, CLCA2, TIGD6, LIPT1, MAGT1, ZDHHC20, TOGARAM1, CPSF6, C2orf80,
MAP2K4, ANKRD49, MIR1288, EEPD1, SNORD114-8, SLCO1B3, KMT2A, PWWP2A, PABPC1, IRS1, MOS, LOC100128288, TXNRD1, BMS1P1, PGBP, FEM1B, AKAP1, MIR580, TOE1, ARHGAP10, MIR155HG, TRIB1, JUND, SLC41A1, MIR215,
FRAT2, PDIK1L, MIR548E, ZNF112, CABLES2, PNN, DUSP23, SFN, SMAP1, BCYRN1, ZBTB43, MYO10, ZNF7, BSND, MAP1S, OR1F2P, GAS1, HIF1A, WWTR1, ZNF250, KLHL21, STAT4, ZNF668, PRMT2IP, TSR3,
RESF1, C6orf89, GDI2, GPBP1, ASPM, HTR1E, SNORD14D, PRR19, MTMR9LP, RNU6-1, ITPKB, YTHDF2, CDC5L, ARID3B, TRMT10C, LUZP6, METTL4, GRPEL2, EI24, RBM26, GBGT1, LCMT2, KIF1C, FAM162A, PRDM8,
MPHOSPH9, RELCH, ZNF442, SNORA26, TWF1, ZNF146, MAT2A, SNORD6, MYCBP2, ARG2, MMP13, SOWAHA, WDR44, MYO1B, ATP12A, FAM8A1, DMWD, CLN6, PIGV, UNC5B, RFX1, C1orf198, SLC39A9, THAP4, EMBP1,
ITGBL1, ELK3, COBL, FBXO30, RTP1, WDR64, NOL8, ZNF143, CUL4B, EPHX3, C4A, CYB5R4, AKAP8L, DHFR, NIPAL1, TRAP1, TARS1, B3GNT5, EDIL3, LINC00092, MEG8, RN7SL1, USP49, RNU1-28P, ACTG1P4,
IRX1, MED21, ENTREP1, TBCC, HYLS1, MST1R, AVPR2, AP5Z1, NEFH, SAC3D1, ANKRD46, RGMA, MIR658, LOC100130452, NBEAL1, SERPINB5, POU4F1, LOC644936, DNAJC3
